Organism: Homo sapiens
Source: Enrichr library L1000 Kinase and GPCR Perturbations
Set type: genes differentially expressed after knockdown, knockout, mutation or overexpression of the named gene
Resource: https://clue.io/

Up-regulated or higher (300):
ABCA2 ABCG4 ACRV1 ACTL7B ACTR8 ADAM20 ADAMTS8 ADRA1B AGRN AKAP4 ALG12 ALLC AMBRA1 ANKRD7 ARR3 ASB1 ASMT ASMTL-AS1 ATF2 ATP2A2 ATP5F1A AZGP1P1 B3GALT2 BAZ2A BBC3
BCAT2 BCL2L10 BFSP2 BICDL1 BRF1 BTG4 CACFD1 CACNA1G CACNA1I CACNA1S CACNG4 CAMKMT CAPN11 CASP2 CATSPERZ CCDC28B CCDC70 CCIN CCT5 CCT8L2 CDC14A CDKL2 CHMP2B CHRNB1 CLCN6
CMKLR2 CNNM2 COL4A3 COX7A2L CPT2 CPTP CREBBP CSDC2 CYLC1 CYP2R1 CYP2W1 DAB1 DCAF11 DDAH1 DDR1-DT DDX28 DENND2A DGCR2 DHRS1 DNAAF8 DNASE1L2 DUS2 DYRK1B ECE2 EPHB2
EPN1 ERC2-IT1 FAM168A FAM182A FAM182B FAM215A FAM224A FBXO24 FDPS FEM1B FHL5 FOXE3 FOXM1 FOXP3 FZD8 GATA2 GATA3 GDF2 GGTLC2 GJC2 GNAT3 GNB3 GNL3LP1 GP6 GPR135
GPT GRIK4 GRIK5 GSG1 GUCA1A H3-4 H3C1 HAND2 HDAC6 HIC1 HIC2 HR HRC HTR7 IGHG1 IGHV5-78 IGLV4-60 IGLV6-57 IRGC JPH2 KCNH4 KCNK7 KCNQ4 KDM4D KHK
KLF8 KLHL20 KLHL25 KPNA5 KRT37 KRTAP5-9 LDHAL6B LFNG LHX5 LILRB5 LOC100129648 LOC100287483 LOC100287590 LOC100507009 LOC646934 LOC79999 LPAR4 LRAT LRRN2 LSAMP LSS LUZP2 LY6G6E LYPLA2P1 LYZL6
MAP2K5 MAX MBL1P MBTD1 MCF2 MGAT3 MGAT5 MINDY2 MMP25 MRM1 MRPS14 MVD MVK MYOD1 NAA60 NAT8B NCOR2 NDST1 NDUFA5 NDUFAF7 NEU2 NHLRC2 NLGN3 NPFFR1 NPHP1
NRIP2 NUP214 ODF1 OPN1SW OR7C1 ORC1 PCDHB11 PCDHB12 PCDHGC3 PCSK6 PCSK7 PCYT1B PGK2 PGP PHF14 PHLDB1 PHLPP1 PI4K2A PICK1 PIK3R2 PLCB3 PLEKHA4 PLOD3 POU2F2 POU3F3
POU6F1 PP14571 PPARA PPARD PPIL2 PPY2P PRDM8 PRKAR1B PRKAR2A PRM1 PRM2 PRMT2IP PRPS1L1 PRR3 PRUNE1 PSG3 PSKH1 PTGER1 PTPN21 PTTG2 PYGO1 RAB40AL RAPSN RARA RASGRP2
RBFA RCL1 RDH8 RECQL5 REEP2 RENBP RGR RPL10L RPN1 RPS28 RPS6 SCT SDC1 SEC14L4 SEPTIN4 SGCA SHCBP1L SHH SIRT4 SLC12A4 SLC16A8 SLC25A13 SLC25A17 SLC25A23 SLC25A42
SLC38A1 SLC6A2 SNRNP200 SNX2 SNX29 SNX4 SYDE1 TAF11 TAF7L TAOK2 TBC1D22A TBC1D2B TBX4 TCP11 TEX11 TLX1 TMEM94 TMT1A TNKS TNN TPSG1 TRAPPC9 TREX2 TRMT61B TSC22D3
TSPAN9 TSSK1B TUBGCP3 TUT4 TXNIP UBTD1 UNC5C VRTN VSX1 VWA7 WDHD1 WDR91 WDTC1 WIPI2 WSCD1 ZBTB7C ZCWPW1 ZFHX2 ZFY ZNF142 ZNF205-AS1 ZNF219 ZNF282 ZNF629 ZSCAN2

Down-regulated or lower (300):
BUB1 LCMT2 LRRC23 ZBTB25 PHF20L1 TRIP11 PSMC3IP HOXC11 CLOCK COQ6 AMIGO2 FAM90A1 LPCAT3 TAF9 TRPM2 R3HDM1 INPP5K SP140L HCG4 HOOK2 NR2E1 SACK1E SHFL TBR1 SIN3B
TNK1 NCAPG NOP14-AS1 ZNF337 N4BP2L2-IT2 BIRC5 LIM2 RAVER2 RBCK1 ARHGAP33 RPS10 GREB1L AOC2 LIME1 BECN1 SCAND2P OGFR ZNF41 SARDH TUBG2 H2BC11 PHLDA2 ZKSCAN5 STAM2 VPS50
UMPS MYO5A HS3ST1 EED CATR1 RFNG SCN8A RPL9 TEX41 ADGRV1 KCNJ9 TES KIAA0319 FAABTP IAPP PNLIPRP1 SLC25A30 CRYBB2P1 MSH4 NXPH4 RAD21 NMT1 GPR50 CDC27 ECE1
RCAN3 DPY19L1P1 TAAR2 PLEKHM1 GFER SLC6A20 STX11 DNAH2 ARSD RORC GP2 HUWE1 G3BP1 TRPV4 PCMT1 RPS24 FKRP PREX2 TROAP GLRA1 NCLN RAD17 CAPN10 CD300C HFE
ZNF335 DTNB CABP1 TICAM1 NF2 PSMD14 GTSE1 ATRX CD44 ENTPD7 MRPS18C PSME3 MC3R USP36 IQCB1 CHD5 FOXA2 ADGRE1 CAPN2 YJU2B CCNO N4BP2L1 TRPM1 PRO2012 POLR3K
GABRQ TYMS KCTD13 ITCH RPL23A DDX27 CPLANE1 GDF15 OR5I1 GON4L PPBPP2 YARS2 CEP55 TTC17 RPS15 GPATCH8 ZNF460 KCNA2 ZNF287 ZNF507 OR7E24 GNRHR MR1 TENM4 CNTNAP3B
MC1R TBCE RNF126 UBE2K HLA-A MLNR RRAGB MYOF IL12B USP33 GADD45GIP1 NFKB2 GPR22 IDI2-AS1 TAP2 KRTAP1-3 SMAD1 KMT2A FMO6P LHCGR TSC2 CCDC57 KDM6B NAG18 RNPEPL1
APLP1 LOC647070 DERA CDCA3 CSRNP2 AHCYL1 DIAPH2-AS1 SLC5A4 MFSD12 POLD4 OSGIN2 MAPK9 KCNH1 ERICH1 OR12D3 SHB DOC2A ELL2 KCNV2 TRBC2 PAFAH1B2 TBC1D8 C13ORF41 RRH ITGB8
RPL27 H1-6 LILRB4 OSBPL10 GPSM3 BTF3 TRIM48 LOC79015 ANKEF1 MRPS12 MTHFD2L LPL GPR75 ATF7IP LOC100507424 SMIM2 BTBD7 BRSK2 EEF1A1 ADM FAM89B RARB HCFC1 TNIP3 TYK2
TP63 EEF1E1 PRDM13 HOXB2 POFUT2 METTL5 FSHB SH2D3A RORB B4GALT7 CFAP44 MNX1 ANKMY1 PDE1C DDX47 ZC3H15 TESPA1 DNM1 ITGB1 PVT1 PITPNC1 SLC39A9 PTBP1 EXOC7 PIK3R4
LINC01558 NRP2 POLM OCM2 FGF18 RPS18 PKP4 SSX7 LHB CD84 POLR1HASP TNFRSF9 PDZD7 LONRF3 FAM76A BMP6 WASHC5 PLEKHS1 MIP HJURP CSNK1G1 ELK4 APBA3 DNAJC16 CASC3
CEP41 CCL27 STX2 ZNF200 GOLT1B TNNI3K SENP5 CDKN1A OVOL2 RASSF9 CHRNA10 KCNMB2 MYO7B DIPK1A NAGLU ECH1 KCNK15 RAD51B RPL41 SPTLC3 HEMK1 AKAP5 KRT32 LOC100130331 VENTXP1

Gene set: VRK2 knockdown 96h HCC515
